Set: K562 STREPTOZOTOCIN 10NM 24H
Species: Homo sapiens
Database: Enrichr library Sciplex Drug Perturbation Signatures 2025
Set type: genes differentially expressed after treatment with a drug or compound
Resource: https://jaspar.elixir.no/

Up-regulated or higher (498):
INVS, ACTR2, NVL, PPP6R3, VCP, RAB1A, IPPK, ARHGAP6, GORASP2, PWWP2A, NFIA, DHX29, GNGT1, YEATS2, SFMBT2, KANSL3, ACER3, ZMYND8, TLE5, ABI2, NT5C3A, ASXL1, CDK13, AGAP3, CRY1,
GLG1, SCAF4, ZNF609, MICU1, GNPAT, QKI, GOLM2, PRPF40B, IQCK, ELOVL6, LRBA, CD46, CLSPN, TMEM263, DLG1, DNAJC1, NOL7, AQR, PSMD1, ARMH4, MAX, ARHGAP5, PAXBP1, EXOC4, ZNF586,
XRCC6, EED, SMARCC1, ZNF518B, SUMF2, SFXN1, TTBK2, INTS10, R3HDM2, GARRE1, LETM1, DYNC2I1, RHAG, CAPZA2, HAX1, SLCO2B1, SHMT1, COPG2, CAPN1, GEMIN5, FBXL13, TCF12, S100PBP, AMN1, NUP88,
POGLUT3, NF2, ELL, SUSD1, SMG5, TENT2, MTDH, LSR, RB1CC1, TENM1, MFSD11, MPG, ABCA8, SUCLA2, FSCN1, MYDGF, HSPA8, ELF2, KLHL20, ELAPOR2, R3HCC1L, GRB2, AGPS, ZNHIT6, TRPV2,
ABHD18, EEA1, SLC35D4, DMXL1, HSDL2, DARS1, SMG9, SP3, MMAB, SNX8, STRIP2, HIBADH, EVI5, RERG, DNPEP, DHDDS, GIT2, CLTC, INTS6, ADNP2, NFATC2IP, AAGAB, TRAPPC9, SQSTM1, PAN3,
RNF2, TRAK1, BRCA1, ENPP3, COL21A1, INIP, AGO3, MSI2, SETX, CNOT2, NOLC1, FBH1, EDARADD, HERC4, SESN3, ACAD10, ZKSCAN1, SLC2A3, NR6A1, TMEM131, TATDN3, ZBTB35, SLC30A8, INSIG1, GOSR1,
TCERG1, TCP1, TRIM58, FLNC, PLIN3, TJP1, RNPEP, MKLN1, POLE, BTBD9, ASH1L, STXBP5, GPATCH8, AKR1C1, RAB3GAP1, ATP2B4, ATF6, NOP58, ELOVL1, DOCK4, RB1, VPS13B, FGGY, PAIP2, DNMBP,
NBAS, SMURF1, WEE1, HADHB, MRPS34, DHRS3, ARHGAP24, USP34, SLC25A12, RERE, ACO2, FAM13A, ASCC3, TRIM37, RREB1, MYO9B, FARSB, HUWE1, KATNIP, KMT2E, ERBIN, NEMP1, PCDH9, MAML1, MEF2A,
PRKDC, ZNF236, NQO2, FBXO42, ARID4B, FOXK2, XRN1, ROBO2, TMEM131L, BRAF, SUMO2, SLC7A11, ATAD2, ZNF281, KDM4C, COPB1, SYMPK, KPNA5, RPRD1A, NIPBL, SART3, FHIT, SRBD1, GABRG3, RAB40C,
RTTN, FYCO1, LTBP1, SLC35F2, PRKD2, PTP4A2, PFKFB4, EPB41, TMEM156, RNF24, MAP4K3, SEC31A, HM13, SDHB, HSP90B1, DCP1A, LCMT1, ENOSF1, DSN1, LIN52, RPL14, TRPS1, FAM193A, ATM, RPS6KC1,
GFPT1, TMEM63A, FBXO9, STRBP, RPS13, PGK1, ZFR, AHCYL1, SSH2, BMP2K, OSBPL9, SUSD6, NT5C2, BRIP1, PDIA3, DCAF6, SCD, NAV1, RSU1, UBE3C, PHLPP1, SLC67A2, FBXL20, CIRSR, PPME1,
PSME4, CENPP, RCOR1, POLK, ANK3, CUX1, SPATS2, MAML2, RNF149, CDC27, KMT2A, SLC25A13, SATB2, STON2, CEP290, URM1, MUSK, FANCC, ST8SIA6, ADAMTS14, GLUL, SIPA1L1, DENND5A, KIF13B, ARID1B,
EXOC6, IPO9, NDUFV3, XIAP, CHSY1, TTC7B, IL17RA, RAPGEF2, ATRX, TMEM135, UGGT1, MACROD1, COX8A, CHST11, ARID3A, MEF2C, NLRP1, NSF, SERGEF, ACTR3C, NT5DC2, HBG1, HSPA5, LPGAT1, SMC6,
PIBF1, SRPK1, LCLAT1, NFATC2, TMED10, COA1, LPAR5, RSRC2, HMG20A, MAP4, CD47, CEP170, MAP3K2, FNBP4, BRINP3, ATP2B1, STAT3, MBNL1, ANTXR2, HSPD1, B4GALT5, PDLIM5, VCL, BLTP2, KDM5B,
ZC3H6, ZNRF3, ARHGEF6, SGMS1, SND1, CNTNAP2, DAZAP2, ZFPM2, SMG6, ZCCHC7, GOLPH3, NUDT3, TFPI, SLC9D1, DHRS7B, SKA2, PGPEP1, PFKP, ABHD5, ENSA, PTAR1, RALY, DEK, EZH2, TLK1,
MED13L, PLEKHM2, THOC1, UNK, CRADD, LARS2, AFF1, OXCT1, PPP4R1, NFAT5, SUPT6H, CEP135, TP53BP1, EXOC2, SOX5, TMEM164, LHFPL2, THEM4, PRKAR2A, PRKAA1, TGFBR3, HMBOX1, ODR4, EGLN1, FAM120A,
APOE, CAMKMT, TBL1XR1, RNF216, NUP62, CEP104, JMJD1C, GNB1, MLXIP, TFR2, SYNCRIP, UBE2H, RUNX1, RPL38, NDUFAB1, EHBP1, ABCD4, ORAI2, MAP3K20, REV3L, AP2S1, PUS7, SORT1, EIF2S3, CENPB,
RRBP1, PUM2, HECTD1, ZNF83, IRF2BPL, SON, RNF138, KANSL1, ZCCHC14, TMEM38B, B3GALNT2, LONP2, BCL6, CLIP2, TMEM120B, SNRNP200, GNAQ, MFSD12, MASTL, TAOK3, FBXO11, TRPM7, TXNDC9, MSL2, NAP1L1,
GTF2F2, RPS14, KLHL8, RHOH, HIVEP1, EXOC6B, LONP1, SDCCAG8, PTBP1, WDR70, DYRK1A, DDB1, TRIP11, VWA8, CSTPP1, TET1, VAPA, UBA2, CRLF3, RMND1, PPP3CC, ZNF500, RCSD1, APLP2, PTBP2,
ESYT2, HSD17B4, NDUFAF6, PPM1G, PHTF2, SCN9A, RPRD2, ADGRB3, CDC14A, SAMD4B, GABRE, ZRANB2, WDR37, TP63, WDHD1, PNPLA8, FNDC3B, DNM2, COG5, TAGLN2, EIF3G, SORCS1, CASK

Down-regulated or lower (499):
RSF1, KRT8, PPM1H, RC3H1, ENO1, ANLN, SPG11, FLNA, TBC1D4, KSR1, ZNF318, ATG7, PTPRJ, KIF4A, BUB1, PLCD1, LUZP1, USP24, CELF1, TSEN2, SENP5, FASTKD1, USP47, BRD4, NAA50,
CTTN, TRIT1, NIPSNAP2, MRPL13, SLC7A5, TYK2, LARP1B, PPP2R5C, MAP3K14, SUGCT, GNAS, ACTN4, CLASP1, G2E3, ACBD6, SREBF2, ATG5, FAM168B, CKAP5, RAD23B, PHC3, LYRM4, FAM20B, FBXW8, NEBL,
EFTUD2, NCAM2, TMEM165, MDM2, HOMER1, USP32, PTBP3, BAZ1A, HMGB1, DLGAP3, CDK12, FKBP15, CDC25C, LDLR, TTC28, TET3, FAM168A, HECTD4, CAMK2G, BTRC, WDR59, GATA1, PRKCA, PRC1, LRRC61,
TPM3, PARPBP, GOLGA2, KIF14, MEIS2, JAK2, ABL1, ERI3, CCDC47, TFRC, SEPTIN9, SCAND3, TIMP1, PDCD10, RPL27A, SMARCA4, STYXL1, ORC3, TBC1D5, PI4KA, TMBIM6, DCUN1D1, WDR26, ATP5F1B, MMS19,
MED12, FUT8, HNRNPDL, DNM1, TKT, PPM1F, PIEZO1, PDIA6, CSE1L, TAC4, RPS6KB1, PPA1, CAVIN1, FBXO28, GALNT5, PTPN7, RPS6, IQGAP1, GALM, GPBP1L1, RNF168, SNX29, CCDC57, DIP2B, MYLIP,
PLEC, SLC25A17, TTL, RELN, MAPRE2, ZNF207, SIK3, HACD3, MTMR12, CSNK2A2, ITGB1, NSD3, AGFG1, MIMS2, PRPF6, TOR1AIP2, DYNC1H1, TMEM167A, MRPL40, SCAI, CR1L, NUP214, NCOA7, PPP1CC, ZNF644,
VPS13D, BRI3BP, RPL23A, RBBP4, TPST2, TAF12, FANCL, FAR1, TGOLN2, SPTBN1, TPX2, LIN28B, ATIC, GNA11, ATP5F1E, PKM, DDI2, RPS2, DCP2, CLN6, UCHL5, LRRFIP2, SRRM2, SETD2, MIB1,
PICALM, MBOAT7, ANKRD11, EPS15, STAT2, OGT, SLC39A11, PRMT3, RPS11, KPNA6, HMGN1, RBM15, INPP4A, SMG1, UGGT2, LRPPRC, TTC27, YES1, ASH2L, HLCS, PCSK6, NCAPD2, RPL7L1, CCNI, GON4L,
CIZ1, KDM1B, DSTYK, FAM171A1, WAC, IBTK, EIF5AL1, CD2AP, RPS16, CANX, CFLAR, PAFAH1B1, MECP2, RIC8B, HLA-E, ATP11A, SCARB1, PRPF40A, SPTLC2, FOXO3, PRDX5, MOB3B, RNF121, PHACTR4, PCM1,
SACK1A, TIMM44, HBG2, XPR1, CDC123, ZNF106, RINT1, INO80, RPL22, CREBBP, GSK3B, ATF7IP2, VTI1A, RPL30, TNRC18, HBZ, PSMD14, DSCAM, OGDH, ADGRE5, CALR, VRK1, CENPF, MYO3B, H2BC8,
FANCD2, DCHS2, CREG1, CHML, VCF1, IGF2R, MLEC, RNF115, TRIM24, ABL2, MKI67, PRELID2, NR2F2, URB1, TASOR2, SQLE, SYNJ2, VPS45, YARS1, ACTR3, SLC20A2, CDKAL1, MTHFR, PLCL1, DYNC1I2,
PEX26, CDYL, ABO, RIOX2, PRRC2B, TCF7L2, ANKRD17, TRIM27, PDXDC1, MYADM, MYH9, MTCL2, EP300, E2F3, VPS29, RRM1, PSMB1, RYBP, UBE2D2, EIF5B, RPS6KA5, COMMD1, EMSY, RNASE1, HDAC8,
RAD9A, MED13, PMEPA1, UBR1, KTN1, RTN3, RPS18, KCTD20, RASSF3, ENOX2, LRP8, UBP1, SPAST, ZNF280D, ZNF398, DHX9, MDK, HSPA9, SELENOI, PITPNB, UBXN7, SLC6A6, ARHGAP21, COX6A1, ANK1,
TNIK, RPL7, ACTN1, SLK, CEP128, USP33, NUP35, ANP32B, LBR, NR2C2, RC3H2, ALDH1L2, KIAA1958, JARID2, XPO7, PPARGC1B, GLB1, ZC3H3, RRM2, HSPB1, MGA, CEP85L, HNRNPR, RHEB, RPL19,
HSPA4, GOLGA4, IMMP2L, KIF11, ANKRD27, SELENOF, CPEB1, RPL15, MYO1D, SPRED2, OPA3, ATAD2B, NR3C1, CDCA2, ATP13A3, TEX10, FRS2, UBE2N, SEMA4B, IP6K2, CCAR1, GTPBP10, PTRH2, OLA1, PSMD2,
PPP2R5E, ACIN1, HNRNPC, ATXN2, ABCC5, AOPEP, BACH2, PELI1, HERC2, ADGRV1, HSPA4L, RPL28, MAN1A1, TNPO3, YME1L1, WDR12, SEMA3A, SULF2, SAFB2, LOC112694756, MVD, SLC5A3, TAF2, MAP1B, MOB1B,
SYNRG, EIF4G1, TOP6BL, KRI1, ASPM, TCF3, GCLM, TMEM209, RRAS2, CCDC18, AGPAT5, GSE1, SLC25A21, AK1, CLEC16A, DNAJC6, PEBP1, USP15, IARS1, DFFA, PTGES3, CUL4A, WDR4, ZZZ3, TAOK1,
RPL11, SHLD2, UBR4, SNAP29, TRIM56, AMMECR1, CRPPA, REEP3, GSPT1, ANP32A, ST3GAL2, MARCHF3, TXNIP, ST6GAL1, KNL1, MACO1, GATAD2A, RESF1, HNRNPA2B1, SOS1, SLTM, SKAP2, GART, XXYLT1, PIP5K1B,
RSL24D1, LARS1, ADAMTS3, PDZD8, ARB2A, YWHAG, RPS3, NRDC, FOXRED1, DCAF17, PSMD3, PRKCSH, ZNF562, SSBP3, SMYD3, SMCHD1, POLR1B, F2RL3, UBR5, ANKRD28, BICD1, CDC42BPA, RBBP5, ATP2A2, TAF4B,
SPPL2A, SMARCA5, COXFA4, DDX17, RBM28, NR2F6, HSP90AA1, RTN4, ZBTB11, MACF1, EMC3, MYB, PRKCB, EXOSC10, KIAA1586, SMAP2, HPRT1, HSPG2, RPS24, DIS3L2, NSD1, ZNF148, KHDRBS1, SH3BP5
